Increased/decreased resistance to virus in Calu-3, Virus: SARS-CoV-2 (isolate USA-WA1/2020) 1.0 MOI
Homo sapiens, BioGRID ORCS

A genome-wide CRISPR screen was carried out in lung-derived Calu-3 cells to identify cell type specific positive and negative screen for modifiers of Calu-3 cell fitness during SARS-CoV-2 infection. The custom CRISPR library targeted 833 genes implicated in SARS-CoV-2 biology as they were previously identified as modifiers of ACE2 surface abundance (see CRISPR screens from PMID: 35231079).

Cells: Calu-3 (Lung Adenocarcinoma Cell Line)
Setup: Virus Exposure, 14 Days, Virus: SARS-CoV-2 (isolate USA-WA1/2020) 1.0 MOI
Phenotype: response to virus
Library: CRISPRn focused 833 genes (Sherman, 2022) (CRISPRn, knockout, Cas9)
Format: Pool, positive and negative selection
Genes scored: 830
Analysis: MaGeCK
Hit criterion: Score.2 (FDR) < 0.05 OR Score.3 (FDR) < 0.05
Study: Bragazzi Cunha J (2023), PMID 37975674

Hits (48):
- SEPSECS (Sep (O-phosphoserine) tRNA:Sec (selenocysteine) tRNA synthase): Log2FC -1.58
- UGP2 (UDP-glucose pyrophosphorylase 2): Log2FC -1.22
- VCP (valosin containing protein): Log2FC -1.19
- BCS1L (BCS1 ubiquinol-cytochrome c reductase complex chaperone): Log2FC -1.15
- MOGS (mannosyl-oligosaccharide glucosidase): Log2FC -1.06
- TOMM70 (translocase of outer mitochondrial membrane 70): Log2FC -1.06
- ISCA2 (iron-sulfur cluster assembly 2): Log2FC -1.05
- UROD (uroporphyrinogen decarboxylase): Log2FC -1.04
- TRMT61A (tRNA methyltransferase 61A): Log2FC -0.93
- EARS2 (glutamyl-tRNA synthetase 2, mitochondrial): Log2FC -0.91
- PDAP1 (PDGFA associated protein 1): Log2FC -0.88
- RPE (ribulose-5-phosphate-3-epimerase): Log2FC -0.85
- POLRMT (RNA polymerase mitochondrial): Log2FC -0.84
- MRPS25 (mitochondrial ribosomal protein S25): Log2FC -0.82
- SCAP (SREBF chaperone): Log2FC -0.82
- GTPBP4 (GTP binding protein 4): Log2FC -0.82
- EMC2 (ER membrane protein complex subunit 2): Log2FC -0.82
- RAB1A (RAB1A, member RAS oncogene family): Log2FC -0.82
- MRPS2 (mitochondrial ribosomal protein S2): Log2FC -0.75
- EMC1 (ER membrane protein complex subunit 1): Log2FC -0.72
- HEMK2 (HemK methyltransferase 2, ETF1 glutamine and histone H4 lysine): Log2FC -0.64
- TRAF3 (TNF receptor associated factor 3): Log2FC -0.64
- EMC7 (ER membrane protein complex subunit 7): Log2FC -0.62
- TRIM28 (tripartite motif containing 28): Log2FC -0.61
- WDR18 (WD repeat domain 18): Log2FC -0.6
- GTF3C5 (general transcription factor IIIC subunit 5): Log2FC -0.59
- TMEM41B (transmembrane protein 41B): Log2FC -0.59
- VTA1 (vesicle trafficking 1): Log2FC -0.56
- LCMT1 (leucine carboxyl methyltransferase 1): Log2FC -0.55
- EMC4 (ER membrane protein complex subunit 4): Log2FC -0.54
- NOC4L (nucleolar complex associated 4 homolog): Log2FC -0.53
- ARF1 (ARF GTPase 1): Log2FC -0.52
- STK11 (serine/threonine kinase 11): Log2FC -0.51
- EMC6 (ER membrane protein complex subunit 6): Log2FC -0.43
- G3BP1 (G3BP stress granule assembly factor 1): Log2FC -0.42
- ILK (integrin linked kinase): Log2FC -0.4
- SLC25A28 (solute carrier family 25 member 28): Log2FC -0.36
- ECSIT (ECSIT signaling integrator): Log2FC -0.25
- TMPRSS2 (transmembrane serine protease 2): Log2FC 0.33
- IFI44 (interferon induced protein 44): Log2FC 0.44
- FRYL (FRY like transcription coactivator): Log2FC 0.54
- KDM6A (lysine demethylase 6A): Log2FC 0.67
- SMARCD2 (SWI/SNF related BAF chromatin remodeling complex subunit D2): Log2FC 0.74
- ACE2 (angiotensin converting enzyme 2): Log2FC 1.18
- TYK2 (tyrosine kinase 2): Log2FC 1.67
- IFNAR1 (interferon alpha and beta receptor subunit 1): Log2FC 1.69
- JAK1 (Janus kinase 1): Log2FC 1.75
- IFNAR2 (interferon alpha and beta receptor subunit 2): Log2FC 2.09
